orlistat-6905
Homo sapiens, Enrichr library Old CMAP

Set type: genes differentially expressed after treatment with a drug or compound
Resource: http://www.broadinstitute.org/cmap/

Up-regulated or higher (100):
- POLL (DNA polymerase lambda)
- TTC39A (tetratricopeptide repeat domain 39A)
- ELF2 (E74 like ETS transcription factor 2)
- RUSC2 (RUN and SH3 domain containing 2)
- SSH3 (slingshot protein phosphatase 3)
- PCNX4 (pecanex 4)
- PPIL2 (peptidylprolyl isomerase like 2)
- RAP1GAP2 (RAP1 GTPase activating protein 2)
- SERPINB9 (serpin family B member 9)
- TNIK (TRAF2 and NCK interacting kinase)
- ST3GAL2 (ST3 beta-galactoside alpha-2,3-sialyltransferase 2)
- RUFY3 (RUN and FYVE domain containing 3)
- HOXC4 (homeobox C4)
- BLVRA (biliverdin reductase A)
- ALMS1 (ALMS1 centrosome and basal body associated protein)
- INSIG1 (insulin induced gene 1)
- ARB2A (ARB2 cotranscriptional regulator A)
- JUN (Jun proto-oncogene, AP-1 transcription factor subunit)
- LOC51152
- APAF1 (apoptotic peptidase activating factor 1)
- PXDC1 (PX domain containing 1)
- CRIP1 (cysteine rich protein 1)
- CENPC (centromere protein C)
- TBCCD1 (TBCC domain containing 1)
- ACVR2B (activin A receptor type 2B)
- TPP2 (tripeptidyl peptidase 2)
- CCNG2 (cyclin G2)
- RND2 (Rho family GTPase 2)
- JAK2 (Janus kinase 2)
- OGFR (opioid growth factor receptor)
- MORC2 (MORC family CW-type zinc finger 2)
- TPM1 (tropomyosin 1)
- PKNOX1 (PBX/knotted 1 homeobox 1)
- FSCN1 (fascin actin-bundling protein 1)
- BNIP2 (BCL2 interacting protein 2)
- LOC728498
- HMOX1 (heme oxygenase 1)
- MZT2B (mitotic spindle organizing protein 2B)
- EFR3A (EFR3 homolog A)
- FCF1 (FCF1 rRNA-processing protein)
- WNT5B (Wnt family member 5B)
- PLEKHG3 (pleckstrin homology and RhoGEF domain containing G3)
- CHRNA6 (cholinergic receptor nicotinic alpha 6 subunit)
- DNAAF1 (dynein axonemal assembly factor 1)
- NUP62CL (nucleoporin 62 C-terminal like)
- ATP8B1 (ATPase phospholipid transporting 8B1)
- MKS1 (MKS transition zone complex subunit 1)
- RPGR (retinitis pigmentosa GTPase regulator)
- ZNF302 (zinc finger protein 302)
- NUP160 (nucleoporin 160)
- RALGAPA1 (Ral GTPase activating protein catalytic subunit alpha 1)
- SOAT2 (sterol O-acyltransferase 2)
- RNF19B (ring finger protein 19B)
- ITGB5 (integrin subunit beta 5)
- ALPK1 (alpha kinase 1)
- HDLBP (high density lipoprotein binding protein)
- ANKRD26 (ankyrin repeat domain 26)
- ZNF668 (zinc finger protein 668)
- PPM1B (protein phosphatase, Mg2+/Mn2+ dependent 1B)
- ATAD3A (ATPase family AAA domain containing 3A)
- AP5Z1 (adaptor related protein complex 5 subunit zeta 1)
- CCPG1 (cell cycle progression 1)
- SHTN1 (shootin 1)
- SOD2 (superoxide dismutase 2)
- TAP2 (transporter 2, ATP binding cassette subfamily B member)
- TRMO (tRNA methyltransferase O)
- N4BP2L2 (NEDD4 binding protein 2 like 2)
- UBOX5 (U-box domain containing 5)
- ZCCHC2 (zinc finger CCHC-type containing 2)
- EXOC7 (exocyst complex component 7)
- ZSCAN31 (zinc finger and SCAN domain containing 31)
- KDM8 (lysine demethylase 8 (putative))
- MLLT10 (MLLT10 histone lysine methyltransferase DOT1L cofactor)
- EAF2 (ELL associated factor 2)
- CHMP1B (charged multivesicular body protein 1B)
- MXD4 (MAX dimerization protein 4)
- ADAP2 (ArfGAP with dual PH domains 2)
- NR2F1 (nuclear receptor subfamily 2 group F member 1)
- MAP3K4 (mitogen-activated protein kinase kinase kinase 4)
- RIPPLY3 (ripply transcriptional repressor 3)
- RANBP3 (RAN binding protein 3)
- ZNF646 (zinc finger protein 646)
- SLC11A2 (solute carrier family 11 member 2)
- MAP2K5 (mitogen-activated protein kinase kinase 5)
- COQ3 (coenzyme Q3, methyltransferase)
- LYN (LYN proto-oncogene, Src family tyrosine kinase)
- MAP4 (microtubule associated protein 4)
- OLFML2A (olfactomedin like 2A)
- OASL (2'-5'-oligoadenylate synthetase like)
- TCF3 (transcription factor 3)
- TMEM53 (transmembrane protein 53)
- RETREG1 (reticulophagy regulator 1)
- GPER1 (G protein-coupled estrogen receptor 1)
- IDH1 (isocitrate dehydrogenase (NADP(+)) 1)
- ELOVL6 (ELOVL fatty acid elongase 6)
- FOXD1 (forkhead box D1)
- DDIT4 (DNA damage inducible transcript 4)
- STK11 (serine/threonine kinase 11)
- CYLC1 (cylicin 1)
- PTMA (prothymosin alpha)

Down-regulated or lower (100):
ALG3, ARL2, ASAP1, AURKB, BCL9, BSG, C11orf68, C22orf46P, CAD, CASZ1, CCDC170, CDC37, CEP85, CLN3, CNN2, CRIP2, CTSD, CWF19L1, DBNDD1, DDA1, DHX38, DPM2, EDC3, EEF2KMT, EIF2S3,
ERF, FAM86C1P, GDE1, GET3, GMIP, GPHN, GPX3, GSTM2, GYS1, H1-0, H1-3, H2BC12L, HIRA, ID1, ITPKB, KANSL1L, KDELR1, LINC01963, LMNB1, LOC100292959, LOXL1, LRIG2, METTL8, MGAT4B, MLF2,
MPDU1, NRSN2, NUCB1, P2RX4, PARD6A, PGD, PLK1, PLP2, POGK, POLR2J2, PPP2R1A, PRKCD, PRMT1, PSENEN, PSMC3, QTRT1, RAB4B, RAB5C, RBBP5, RNF146, RNF31, RPP25, SCYL2, SEMA4A, SGPP1,
SH3BGRL3, SH3GLB2, SLC1A5, SLC35H1, SNX17, SOX12, STK16, TAF15, TECR, THOP1, TLE5, TLN1, TM7SF2, TMEM230, TNFRSF12A, TSPAN1, TXLNA, UBE2M, USP21, XRCC3, ZFP30, ZFYVE21, ZMAT5, ZNF282, ZNF552
